Organism: Homo sapiens
Source: Harmonizome dataset Carcinogenome Chemical Perturbation Carcinogenicity Signatures
Set type: small molecule perturbation
Association: gene-small molecule perturbation associations by differential expression of gene following small molecule perturbation
Measurement: gene expression by L1000 assay

Increased expression (27):
- ST3GAL5 (ST3 beta-galactoside alpha-2,3-sialyltransferase 5)
- MNAT1 (MNAT1 component of CDK activating kinase)
- RFNG (RFNG O-fucosylpeptide 3-beta-N-acetylglucosaminyltransferase)
- MAMLD1 (mastermind like domain containing 1)
- DIPK1A (divergent protein kinase domain 1A)
- NFKBIE (NFKB inhibitor epsilon)
- NOTCH1 (notch receptor 1)
- ADAT1 (adenosine deaminase tRNA specific 1)
- P4HTM (prolyl 4-hydroxylase, transmembrane)
- ZNF589 (zinc finger protein 589)
- E2F2 (E2F transcription factor 2)
- BAMBI (BMP and activin membrane bound inhibitor)
- EGF (epidermal growth factor)
- DNMT3A (DNA methyltransferase 3 alpha)
- SLC25A13 (solute carrier family 25 member 13)
- CSK (C-terminal Src kinase)
- CCNH (cyclin H)
- CCDC85B (coiled-coil domain containing 85B)
- OXCT1 (3-oxoacid CoA-transferase 1)
- MOK (MOK protein kinase)
- RRAGA (Ras related GTP binding A)
- CCL2 (C-C motif chemokine ligand 2)
- ZFYVE26 (zinc finger FYVE-type containing 26)
- LCN2 (lipocalin 2)
- DAAM1 (dishevelled associated activator of morphogenesis 1)
- FPGS (folylpolyglutamate synthase)
- SFTPB (surfactant protein B)

Decreased expression (20):
- UBE3C (ubiquitin protein ligase E3C)
- ZNF586 (zinc finger protein 586)
- CDC20 (cell division cycle 20)
- CAB39 (calcium binding protein 39)
- CNDP2 (carnosine dipeptidase 2)
- ADI1 (acireductone dioxygenase 1)
- SLC35F2 (solute carrier family 35 member F2)
- TCTN1 (tectonic family member 1)
- TLR4 (toll like receptor 4)
- COG2 (component of oligomeric golgi complex 2)
- TEX10 (testis expressed 10)
- IFRD2 (interferon related developmental regulator 2)
- TM9SF3 (transmembrane 9 superfamily member 3)
- RGS2 (regulator of G protein signaling 2)
- FCGR1A (Fc gamma receptor Ia)
- SLC7A5 (solute carrier family 7 member 5)
- NGRN (neugrin, neurite outgrowth associated)
- RPS5 (ribosomal protein S5)
- CCNB2 (cyclin B2)
- STXBP2 (syntaxin binding protein 2)

Set: CRCGN013_HEPG2_24H:L12
4-chloro-4'-aminodiphenylether 1.23 um perturbation at 24 h in HEPG2 (Carcinogenome)
